Organism: Homo sapiens
Source: Enrichr library L1000 Kinase and GPCR Perturbations
Set type: genes differentially expressed after knockdown, knockout, mutation or overexpression of the named gene
Resource: https://clue.io/

Up-regulated or higher (300):
A4GNT, ABL2, ACOXL, ADAM2, ADAMTS20, ADCY8, ADGB, ADGRF1, ADGRV1, ADRA1A, AKIRIN2-AS1, ANKRD36BP2, AP4E1, ARSD, ASB4, ASMT, ATF7, ATXN7L1, BAGE, BAIAP2L2, BMP2K, BPESC1, BTBD18, BTBD7, BTG4,
BTN1A1, C14ORF56, CATR1, CCDC144A, CCDC82, CDKL5, CDY1, CEP97, CFAP43, CFAP68, CHRNB3, CIAO3, CLCA3P, CLCN6, CMKLR2, CNTN6, CRHR1, CT55, CTAGE1, CYP2A7P1, CYP2R1, DCAF13, DIAPH2-AS1, DNAAF8, DNAH2,
DRICH1, EEF1G, ERC2-IT1, EWSR1, EXOG, EXOSC1, EYA4, FAM135A, FAM13C, FAM76A, FBXW10B, FCGR1A, FLJ21369, FRAS1, GAB1, GARNL3, GJA9, GLP1R, GLRA1, GMEB1, GNRHR, GOLGA6A, GON4L, GP5, GPR6,
GPR85, GRB10, GRIA4, GRIK1, GTPBP1, H2AC15, H3C1, H3C6, H4C2, H4C7, HES2, HEXA, HMGXB4, HNF1A, HNRNPA3P1, HSD17B14, HTR7, HUNK, HUWE1, IFNA2, IFT140, IKZF2, IL17A, IL23A, ILF3,
IMPG2, IST1, KHDRBS1, KIAA0087, KIAA0408, KIAA1549L, KIAA1654, KLHL29, KNL1, KRTAP1-3, KRTAP4-7, LAMA2, LATS1, LCOR, LHCGR, LMTK2, LOC100127886, LOC100287483, LOC100505960, LOC100507164, LOC51145, LOC646934, LOC647070, LRCH1, LRP2BP,
MAGEB4, MAP3K13, MAPK4, MCF2L2, MCM3AP, MCOLN1, MGC13053, MGC4859, MKRN3, MLL4, MLLT10, MLNR, MMP16, MMP20, MNAT1, MOGAT2, MORC1, MOS, MROH9, MTF2, MTMR10, MTMR14, MTNAP1, MTNR1A, MTNR1B,
MTRF1L, MYLK3, MYO7B, N4BP2L2-IT2, NACA, NAG18, NAT8B, NCLN, NDUFAF5, NECTIN1, NEUROD4, NFKBIB, NFRKB, NGDN, NIN, NOL10, NOX3, NPC1, NPHP1, NRDE2, OR2W1, OR5I1, PATZ1, PBOV1, PCDH11X,
PCDH11Y, PCDHA10, PCDHB17P, PDPR, PHF14, PIK3R4, PKD2L2, POLR1F, POU2F1, PPARA, PPEF2, PPIA, PPIAL4A, PPP4R4, PRDM10, PRDM2, PYGO1, RAB7A, RARS2, RBM26, RBM6, RECQL5, REPS1, RFX3, RNLS,
RPL10, RPL13A, RPL19, RPL21, RPL24, RPL30, RPL32, RPL37, RPL39L, RPLP0, RPLP1, RPS13, RPS14, RPS16, RPS20, RPS24, RPS27, RPS2P45, RPS3, RPS6, RRP12, SBNO1, SCAND2P, SDHB, SGCD,
SIRT4, SLC12A6, SLC15A1, SLC1A4, SLC24A1, SLC25A14, SLC25A30, SLC35F5, SLC4A10, SLC5A4, SLC5A7, SMIM2, SNAP25, SNRNP200, SNTB2, SOX30, SOX4, SPACA1, SPATA31F2P, SPICE1, SRRT, STAMBPL1, SYCE1L, TAAR5, TAPT1,
TAS2R4, TBC1D22B, TBL1Y, TCL6, TEX41, TLL1, TLL2, TNP2, TPT1, TRPC3, TRPC5, TRPM3, TSC2, TTC21B, TTLL4, UBR4, UBXN1, UNC5C, URB1, USP49, VEZT, VHL, VN1R1, VPS53, WDR59,
WRNIP1, XRCC6, XYLB, ZBTB33, ZCCHC4, ZFY, ZIC4, ZKSCAN8, ZNF155, ZNF157, ZNF174, ZNF221, ZNF3, ZNF355P, ZNF407, ZNF442, ZNF444, ZNF460, ZNF480, ZNF493, ZNF571, ZNF674, ZNF695, ZNF780B, ZNF821

Down-regulated or lower (300):
ABHD8, ACKR5, ACSBG2, ACSM3, ACVR1B, ADAM30, ADAMTS8, ADCK2, ADRA1D, AGAP2, AIRE, ALX3, ANXA7, AP3S2, APOF, ARF6, ARFRP1, ARID3B, ARID4A, ARL3, ASIC2, ATG2B, ATP9B, AURKA, B3GALT1,
BLTP3B, BPY2, BRD7P3, BRF1, BRF2, BTNL2, C2CD5, C5AR2, CACNA1G, CACNG3, CAMK2A, CASS4, CCDC70, CCDC85B, CCDC87, CCND3, CCPG1, CD320, CD40LG, CDADC1, CDC20, CDH9, CDK2, CEACAM3, CEBPB,
CENPC, CETN3, CFHR5, CHRD, CMAS, CNDP2, CNGA1, CPN1, CPT2, CRHBP, CRYBA1, CRYGA, CRYZ, CSF1, CST8, CSTF1, CYLC2, CYLD, DEFB126, DKFZP434A062, DLX6, DMC1, DNM1, DNM2, DPF1,
DRD3, DSCC1, EDA, EDEM3, EIF2B3, EIF5, EMX1, EPB41L4A, ETFB, FAM149B1, FAM182B, FARS2, FASLG, FBXL5, FBXL8, FBXO24, FBXO40, FBXO9, FGFR2, FLOT1, FLT3LG, FOXN1, FOXN3-AS2, FSTL4, GABRR2,
GALE, GAS8-AS1, GATA2, GLRX3, GNAS, GOLT1B, GPR50, GRIN1, GRIP1, GRN, GUCA1A, H2BC11, H2BC12, HAND2, HAP1, HERC3, HIC1, HOXD13, HPCAL4, HSDL2, HSF2BP, HTR6, IARS2, ICAM4, IFNW1,
IKZF4, IL21, IL6R, INKA2, ISG20L2, ITGB5, JMJD6, KCNB2, KCNH1, KCNJ5, KCNQ4, KIAA0319L, KIF2C, KIR2DS1, KLHDC2, KLHL35, KLK15, KRAS, KRT38, LBR, LGALS8, LINC00339, LINC01565, LOC100129250, LOC100506571,
LOC145678, LOC80054, LPAL2, LPAR4, LRIT1, LRRC37BP1, LTK, LYZL6, MAP1A, MAP2K5, MAP7D3, MBD2, MIA2, MLEC, MLYCD, MPC2, MROH7, MRPL35, MRPL41, MYBPC3, MYL12A, N4BP2L1, NAGLU, NENF, NME8,
NOS1, NRF1, NSL1, NUDT7, NUP133, NUP214, NYX, OXLD1, PAOX, PAPPA2, PARP11, PCDH1, PCMT1, PCNA, PDE6A, PDE7B, PDLIM4, PGRMC1, PHAF1, PHF24, PHLDB1, PIAS1, PIGK, PIGN, PITX3,
PNP, PON1, PORCN, POU3F1, POU6F1, PPM1B, PPM1F, PPP2R5C, PRDM11, PRDM8, PRKN, PROC, PRRX2, PTCH2, PTPN22, PYGL, QPCTL, RABEPK, RAD17, RDH8, REEP5, RFPL2, RFPL3, RNF8, RPS3A,
RUNX2, RUVBL1, S100A13, S100A4, SAP30L-AS1, SARDH, SCAPER, SIGLEC6, SIK2, SIRT5, SLC17A2, SLC18A3, SLC24A2, SLC2A4, SLC30A9, SLC49A3, SLC6A12, SMAD6, SPAM1, SPATA6L, SPTLC3, SRF, SSH1, ST3GAL2, STAMBP,
STOML1, SUV39H1, TAF4, TAOK2, TAS2R10, TBC1D29P, TBC1D2B, TCP10L3, TDRD1, TECPR2, TFDP1, THPO, TLE1, TMEM121, TMEM151B, TMEM97, TNFSF12, TNN, TNNI3K, TNP1, TPSD1, TPT1P8, TRAIP, TRAP1, TRGV5,
TRMO, TRPV5, TTC4, TULP1, UBASH3A, UBR2, UFL1, UGDH, UNC119B, VPS45, VWA1, YIPF4, YY1, ZBTB7A, ZER1, ZFR2, ZKSCAN3, ZMYM6, ZNF324B, ZNF343, ZNF467, ZNF710, ZNF75D, ZNF771, ZNF839

Gene set: MAP2K5 knockdown 96h HT29
